# CPC001 VCAP 6H-jak3 inhibitor ii-10.0

Organism: Homo sapiens
Source: Enrichr library LINCS L1000 Chem Pert
Set type: genes differentially expressed after treatment with a drug or compound
Resource: https://clue.io/

Up-regulated or higher (16):
CACNA1G KNG1 L3MBTL1 MMP2 SPACA9 CCND2 CLBA1 CDC42EP1 DEFB1 CCDC144A IFNAR1 MEAK7 AKAP13 DBH CRB1 PKP3

Down-regulated or lower (21):
- ARHGAP28 (Rho GTPase activating protein 28)
- ASAP3 (ArfGAP with SH3 domain, ankyrin repeat and PH domain 3)
- CA12 (carbonic anhydrase 12)
- CCDC33 (coiled-coil domain containing 33)
- CCDC40 (coiled-coil domain 40 molecular ruler complex subunit)
- CRK (CRK proto-oncogene, adaptor protein)
- DCP1A (decapping mRNA 1A)
- DLEC1 (DLEC1 cilia and flagella associated protein)
- GGCX (gamma-glutamyl carboxylase)
- GOLGB1 (golgin B1)
- GP2 (glycoprotein 2)
- HLA-DRA (major histocompatibility complex, class II, DR alpha)
- LYRM1 (LYR motif containing 1)
- OXA1L (OXA1L mitochondrial inner membrane insertase)
- PKLR (pyruvate kinase L/R)
- RPL39L (ribosomal protein L39 like)
- SHB (SH2 domain containing adaptor protein B)
- ZSCAN12 (zinc finger and SCAN domain containing 12)
- ZSCAN16 (zinc finger and SCAN domain containing 16)
- ZYX (zyxin)
- ZZEF1 (zinc finger ZZ-type and EF-hand domain containing 1)
